SZRD1
Homo sapiens, CM4AI KOLF21J CRISPRi Gene Perturbation Atlas, Harmonizome

Up-regulated genes (253):
ABCA9, ACAD9, ACKR1, ADGRG3, ADHFE1, ADPRH, ADTRP, ALOXE3, AP5S1, ARG2, ARGFX, ARHGAP44, ASCL1, ASF1B, ASS1, ATP2B3, B3GALT2, B3GNT9, BAG1, BCO1, BHLHA15, BLOC1S3, BMP4, BMP5, BRAT1,
BSX, C16orf54, C19orf85, C1orf162, C20orf96, C2CD2L, CACNA1F, CALHM2, CAPZA1, CCDC152, CCDC83, CD19, CD8B, CDH26, CDH6, CES3, CFAP36, CFAP95, CIB2, CITED1, CLC, CMTM2, COL12A1, CROCC, CRYAB,
CSRP2, CTF1, CYGB, CYP2A13, CYP46A1, DCLK3, DCST2, DDX17, DEFB134, DEPP1, DEUP1, DHRS2, DHRS9, DMRT2, DNAH2, DPF3, DUSP28, EFCAB5, EHBP1, EHD3, ELF4, ENTPD2, ENTPD3, EPB41L4B, ETFDH,
EXOSC3, FAM180A, FAM209A, FAM240C, FBLN7, FCRLB, FDXACB1, FGF1, FGF18, FOXD1, FOXL2, FRMD7, FRMPD1, GABRB2, GARIN1B, GAS2L2, GCM2, GDF5, GHRHR, GJB3, GNG3, GNRH1, GPRIN1, GRM1, GSG1,
GSTT2B, GTF2IRD1, GTF3C2, H1-6, HAPLN2, HEY1, HTRA3, IFI27, IFIT5, IGIP, IL18, IL2RB, INHBA, INIP, IRF7, ISCA2, JPH4, KASH5, KCNG2, KCNJ11, KCNK13, KCNS1, KIAA0319, LACC1, LARP1,
LBP, LCN12, LGR5, LMNTD1, LOC124903233, LRRC55, LTB, MAL2, MAPK11, MAPK9, MBOAT4, MC1R, MDFIC2, MFNG, MMP10, MMP19, MPPED1, MR1, MSX2, MYH15, MYH7B, NCAPG, NCF4, NCR3LG1, NKTR,
NKX2-5, NMUR1, NPAS4, NPY2R, NRBP2, NSG2, NUDT2, OIT3, ONECUT2, OPRK1, OR51M1, OR56A4, P2RY6, PCDHA3, PIGZ, PLB1, PLEKHD1, PLEKHO2, PLS3, PNLIPRP2, PODNL1, PRC1, PRR19, PTPRA, PURA,
RAD51B, RASGRF1, RASL10A, RBM44, RFX8, RGN, RGS12, RHBDL1, RNF212, RSPH14, RSPRY1, RSU1, SCARA5, SCRG1, SH2D1B, SHC4, SHD, SIAH3, SLC13A5, SLC16A11, SLC26A6, SLC31A2, SLC34A2, SLC35E2B, SLC35F3,
SLC44A4, SLC60A1, SMCO2, SMCO3, SMIM17, SMIM7, SMKR1, SMPD1, SMYD1, SNX22, SOWAHB, SPINK14, SRL, STX3, STYXL2, SYNE1, TARS3, TCEANC, TDRD12, TFEC, TFPI, TIGD6, TIPRL, TM4SF1, TMEM132C,
TMEM176A, TMEM253, TMEM50B, TMOD1, TMPRSS11F, TMPRSS13, TNC, TNFRSF18, TNFSF9, TNRC6B, TP53INP2, TRIM54, TSGA10IP, TTLL9, UBA7, UPK3A, USP32, VN1R1, VSTM5, ZBTB40, ZEB1, ZFP36L2, ZMYND15, ZNF555, ZNF593OS,
ZNF710, ZNF829, ZSCAN9
